Organism: Homo sapiens
Source: Harmonizome dataset LINCS L1000 CMAP Chemical Perturbation Consensus Signatures
Set type: small molecule perturbation
Association: gene-small molecule associations by differential expression of gene following small molecule perturbation
Measurement: gene expression by L1000 assay

Increased expression (3):
MAP7, PSIP1, ZDHHC6

Decreased expression (5):
TUBB6, CREB1, MED13L, SIRT3, MRPS16

Set: 646_0226_7557
